# Tissue-Resident Pancreas Pd-1 Pd-L1 GSE135582 3

Organism: Homo sapiens
Source: Enrichr library RNAseq Automatic GEO Signatures Human
Set type: genes differentially expressed between conditions of a GEO RNA-seq study

Up-regulated or higher (250):
TRAF4, MEF2D, CCL20, FAU, ZNF331, ASTL, RANBP2, CTNNB1, CCNH, MCL1, PLIN2, DUSP2, MAPKAPK2, SOCS1, TUBB2A, SIK1, BIRC3, VEGFA, GLA, SEMA7A, DNAJB9, UBE2S, NFKBID, KPNA2, FZD5,
RBM38, NXF1, CXCR4, TSPYL2, ICOS, CCL4, PNRC1, REL, SERTAD1, HSPA2, NLRP3, SAMSN1, ZBTB1, POU3F1, KDM2A, PPP1R10, ID1, ATF3, OAT, BAG3, RNF103, TUBA4A, ZFP36, ADAMTS17, EGR4,
CCL3L3, SEC14L2, SLC7A5, SRSF2, TRIM39, PHLDB1, DNAJB1, NUFIP2, G3BP2, WSB1, FAM53C, ARC, TP53INP2, NR4A2, NR4A3, MYADM, FSCN1, CDKN1A, UBE2SP2, TRNP1, AVPI1, AMD1, KBTBD8, ENC1, SDC4,
KLHL15, VASN, ADRA2B, PTP4A1, DCUN1D3, GADD45G, SLC1A5, AREG, MAT2A, DUSP4, CTB-50E14.5, IER5, KLF16, DDIT4, TUBA1A, TIPARP, HIC1, MYLIP, CKS2, USP36, SPTY2D1, HERPUD1, CCL4L2, JMY, RASD1,
ZFAND5, IRGQ, APBA2, ARL5B, RP11-95M15.2, GRPEL1, PDE4D, HSPA1B, MEPCE, BAMBI, MAFA, RASGEF1B, SDCBP, ATF4, RGCC, TSC22D2, TNFRSF9, CSRNP2, BTG3, ERF, ZDBF2, CHMP1B, PRMT9, DUSP8, TAMALIN,
PLK3, HSP90AB1, SKIL, PDE4B, EFNB2, CSRNP1, RHOB, RNF139, PMAIP1, ARL4A, MFSD2A, JOSD1, NFKBIE, DUSP10, TMEM39A, INSIG1, CREM, PIM3, ANKRD37, RP11-779O18.2, SGK1, SBDS, TNFAIP3, SERPINB9, ZBTB10,
SPATA2L, OVOL1, ZBTB21, MARCKSL1, CDKN1C, CD69, FOS, BCL6, MAP3K8, TUBB4B, TENT5C, TFRC, EGR1, H2AX, GADD45A, RGS2, LMNA, FZD7, RBKS, FOSL2, HIPK1, MAFF, GABARAPL1, IER5L, ULBP2,
PHLDA1, PTGER4, NFKBIZ, TOB2, CRTAM, PER1, NRARP, PPP1R16B, JMJD6, DDX3X, PPP1R15B, RGS1, SMAD7, PPP1R15A, SLC2A3, RND1, AF011889.5, SLC38A2, NAMPT, UAP1, SAT1, IFRD1, RHOV, CRYBG1, KDM6B,
NAF1, BTG2, CEMIP2, GTF2B, IRF4, NFIL3, YPEL5, ETS2, BRD2, NFE2L2, PFKFB3, KIR2DS3, NEU1, JUND, TGIF2-RAB5IF, TGIF2, HSPA8, SLFN11, RNF19A, CH507-42P11.8, SLC30A1, DNAJA1, EIF4A3, ERRFI1, IRS2,
ITPRIP, HAPSTR1, ICAM1, DDIT3, TNFSF9, EIF4A1, NKX3-1, EIF1, ZNF10, GPR132, IDI1, ZC3H12A, FOSB, EGR2, NR4A1, PSPHP1, RLF, KBTBD2, METRNL, VPS37B, KIR2DL2, NFKBIA, DUSP5, CD83, CDC42EP4

Down-regulated or lower (250):
ABHD17C, ACP2, ACTL10, ADGRE3, ADGRG1, ADGRG5, AHSP, AKR1C3, AKR7A2, ALDH1B1, ALG1, ALKBH4, ANLN, AP1M1, AP5S1, APOBEC3G, ARMC6, ARPC5, ASCL2, BOLA1, C11orf21, C1orf21, CA1, CALHM2, CASP1,
CAVIN2, CBX2, CCDC102A, CCDC28B, CCDC51, CCZ1B, CD320, CDK2AP1, CDPF1, CEP78, CES1, CFD, CHRNB1, CIMAP2, CISD1, CMKLR1, COA3, COASY, COMMD9, CPA5, CPNE2, CRIP2, CRTAC1, CTBP2, CTU1,
CX3CR1, CXCR1, CXCR2, CXXC5, CYB561D1, CYTH4, DAB2, DBP, DCPH1, DEFA1B, DEFA3, E2F8, EEPD1, EPDR1, EPHX4, ESYT1, FAAHP1, FAM50B, FARSA, FBXW9, FCER1A, FCGR3A, FCGR3B, FGFBP2, FGR,
FHAD1, FNDC10, FUT7, FXN, GEMIN7, GIMAP1, GIMAP1-GIMAP5, GIMAP2, GIMAP4, GIMAP5, GIMAP6, GIMAP7, GIMAP8, GOLM1, GP1BB, GP9, GPR141, GPR150, GPR27, GPX7, GTF2H2C, GYPA, HAUS1, HBA2, HBD,
HBG2, HBM, HDDC2, HPF1, HVCN1, IRF5, ITGAM, ITGB1, KCTD15, KIF19, KIR3DL2, KNL1, KRT73, LAIR2, LAMTOR2, LILRB1, LINGO3, LPAR5, LPAR6, LRRC61, LTF, MCM2, MCM3, MCRS1, MIEF1,
MLC1, MON1A, MRM2, MRPL16, MRPL19, MRPL34, MRPL58, MRPS11, MRPS34, MSX2, MTSS1, MYO1F, NCAPG2, NHLRC1, NHSL2, NIPSNAP3A, NLRX1, NME8, NMI, NRROS, OAS1, OGFOD2, OSBPL5, OXLD1, PALLD,
PANK4, PARS2, PCDH1, PDE6D, PEX11B, PF4, PIAS4, PIK3R2, PLEKHF1, PLEKHG3, PLK1, PLOD1, PLXDC2, POC1A, PODN, POFUT4, POM121L7P, PPBP, PPP1R14C, PPP1R7, PRDX3, PRG3, PRR5L, PRSS23, PRSS30P,
PTGDS, PTGS1, PTPN6, PTRH1, PYCARD, PYM1, PYURF, RAB29, RAB33A, RAD51, RAD54B, RCAN1, RCBTB2, RGS6, RHOU, RIDA, RIOX2, RMND1, RNF167, RP11-217O12.1, RPS6KA1, RRM2, RTP4, S1PR4, SELPLG,
SH2D3C, SH3BP5, SIGLEC17P, SIGLEC7, SIGLEC9, SLC1A7, SLCO4C1, SMIM30, SNX20, SOCS2, SOX13, SRD5A3, SUV39H1, TACO1, TCEAL8, THAP8, TIPE2, TK1, TMEM101, TMEM187, TMEM204, TMEM223, TMEM273, TRADD, TRAF3IP3,
TRBV9, TREML1, TRGV10, TRIB3, TRIM21, TRIM47, TSHZ3, TSPAN2, TTC16, TTC22, UBE2F, UBE2V2, UBL4A, UBXN10, UHRF1, VCL, VIT, VTA1, WDR77, XKR8, ZKSCAN4, ZMAT5, ZNF512, ZNF696, ZNF816-ZNF321P

Study: GSE135582
